Organism: Rattus norvegicus
Source: Enrichr library DrugMatrix
Set type: genes differentially expressed in rat or human cells and tissues after a compound
Resource: https://ntp.niehs.nih.gov/drugmatrix/

Up-regulated or higher (269):
Cryab, Ubr4, Gda, Ldb3, Mybpc3, Dsp, Srrm2, Gbe1, Thada, Calm3, Clu, Isg20l1, Fxr2, Rnf10, Trim28, Stat3, Itga7, Dapk1, Glul, Tcea3, Hmga2, Cd2bp2, Hk1, Aldh6a1, Hspb7,
Bhlhe41, Nr1d2, Ccng1, Pts, Myh9, Trim72, Clic5, Fam111a, R3hdm2, Wbp2, Nap1l4, Cavin1, Glod5, Gatad2b, Dgat2, Fth1, Klhl41, Hfe, Mgat3, Gadd45a, Akap4, Dusp7, Bag3, Atp5mc1, Ptpn11,
Cxxc5, Icam1, Retsat, Klf9, Itgb1, Apoo, Sorbs2, Cipc, Tmem50b, Slc6a18, Med1, Rere, Capn15, LOC685548, Brd2, Pnpla2, Rps8, Lrp1, Plxnb1, Inhbe, Baiap2, Tp53i13, Plec, LOC100125365, Csrp3,
Ldhb, Arhgef7, Chd4, Coa5, Card19, Ivns1abp, Kcna2, Ppm1a, Inpp5a, Psmd3, Xdh, Dlc1, Ndufa5, Sf3b2, Fitm2, Tnni3, Palm2akap2, Sod2, Esd, Atosb, Ubqln1, Ndufs2, Perp, Zfx, Tfg,
Adora3, Pde4dip, Nlgn2, Prodh1, Tns1, LOC690109, Ptgr2, Oxr1, Shank3, Ppp2r1b, Wdr83os, Ywhag, Mapk8ip1, Hmgn1, Stard7, Pgap6, Ccdc47, Per1, Hadhb, Baat, Ddx27, Mfge8, Atp5f1a, Map1a, Pacsin3,
Myadm, Lmcd1, Entrep1, Nisch, Fhl1, Pkd2, Pcmtd2, Slc6a8, Ppp1r12c, Popdc2, Ppp2ca, Mypn, Hectd1, Poglut3, Zfp36l2, Slpi, Dst, Pcsk7, Son, Snx33, Ctdsp1, Obscn, Tacr1, Ak3, Fgf1,
Dennd5a, Cd36, Snw1, Tjp1, Cpeb4, Sorbs1, Dram2, Myl3, Cpt1a, Nploc4, Lamp1, Rhot1, Eef1b2, Tnni3k, Pln, Lrrfip2, Ehd4, Clcn1, Acadvl, Ttn, Igfbp6, Fgl2, Lrrfip1, Nptxr, Asic3,
Usp5, Rtn4, Lyz2, Vamp2, Larp4b, Araf, Acta1, Nr0b2, Pcbp4, Ppp1r9b, Mylk3, Tsc22d1, Gabarap, Usp2, Cdk11bl1, Hand1, Cdk19, Actn2, Adra1b, Ccl2, Ngdn, Pabir1, Dusp2, Hip1, Slc25a4,
Nedd4, Kcnt1, Slc16a1, Aoc3, Vwf, Clic2, Rhoa, Rab21, Bmpr2, Mrps5, Chst10, Bcr, Tubb4b, Snx3, Oxa1l, Nfib, Rai14, Pecr, Psma1, Kansl3, Banf1, Irx4, Gja1, Napa, Vdac2,
Txnip, Xirp1, Tln1, Ckm, Srsf5, Map2k5, Hipk2, Spry1, Herpud1, Kmt5c, Mgp, Pde4b, Canx, Aifm1, Tomm22, C17h6orf62-ps1, Mag, Alpk3, Lcp1, Iars1, Sert1, Lgals3, Ccnt2, Fam162a, Vps51,
Hspb8, Rpl23, Adprhl1, Hipk1, Mllt6, Etfb, Golga4, Rock2, Rab11b, Smad5, Cd63, Sft2d1, S100a9, C1qc, Pdk4, Tcp11l2, Psme4, Ddi2, Map2k1

Down-regulated or lower (331):
Abra, Acaa2, Acadl, Acadm, Acads, Acot13, Acsl3, Acta2, Actr10, Acy1, Adam15, Akr1b1, Akt1, Alad, Alas1, Alas2, Alkbh3, Ankrd13c, Apln, Arhgap21, Arid2, Arl2bp, Asb8, Atf3, Atp1b1,
Atp2b1, Atp5f1c, Atp5f1d, Atp5mc2, Atp5mf, Atp5pb, Atp5po, Atp6v1f, Babam2, Bckdhb, Bckdk, Bmal1, Bnip1, Bola1, Bola3, Bpgm, Btbd1, Btf3, Bzw2, C1qbp, C20h6orf136, Ca14, Calm2, Camk1, Casq2,
Cav1, Cavin2, Cbr4, Ccdc141, Ccdc167, Ccdc80, Cd74, Cfap20, Chchd3, Chrac1, Churc1, Cidea, Cisd3, Clns1a, Cmbl, Cnn1, Cnn3, Col4a5, Col5a3, Cope, Cops4, Cops9, Coq3, Cox19, Cox5a,
Cox7b, Cox8b, Cpt1b, Crat, Cyb5b, Cycs, Dcn, Dcxr, Ddit4l, Derl1, Dhrs11, Dhrs7c, Dkk3, Dnajc15, Dnpep, Doc2g, Dot1l, Dpp7, Dstn, Dusp3, Dusp8, Dync1i2, Dync1li2, Dynll1, Dyrk2,
Echdc2, Eci3, Edf1, Egln1, Eif5, Eln, Enpep, Etf1, Exosc4, Fabp4, Fahd2a, Fam120a, Fblim1, Fbln5, Fbxw5, Fech, Fhl2, Flna, Fmc1, Gamt, Gask1b, Gclm, Gipc2, Gpc1, Gpx3,
Gsta2, Guk1, H1f0, Hadh, Hhatl, Hmgn3, Hopx, Hrc, Hsbp1, Hspb3, Hspe1, Htra1, Idh3g, Igfbp5, Inha, Irf7, Isca1, Itgb1bp2, Itm2c, Ivd, Jtb, Kdelr2, Kgd4, Klc4, Pnp,
Lage3, Laptm4b, Ldha, Ldhal1, Lgals3bp, Lias, Lmod2, LOC100910973, Ltap1, Ltbp4, Luc7l2, Lum, Lynx1, Macrod1, Mavs, Mdh1, Mef2a, Mfn2, Miga2, Mmp14, Mmp15, Mpc1, Mpst, Mrfap1, Mrpl11,
Mrpl27, Mrpl28, Mrpl42, Mrps16, Mrps23, Mrps24, Mrps33, Mrps7, Mtarc2, Mxd4, Myh11, Naxe, Ndufb10, Ndufb11, Ndufb7, Ndufb8, Ndufs7, Ndufv2, Nedd8, Nek7, Nid2, Nme2, Nnt, Nrep, Ntmt1,
Ola1, Os9, Ostf1, Pacc1, Pacsin2, Papolb, Paqr6, Park7, Pcbp1, Pdia3, Pfdn5, Pgam1, Pgk1, Pgm2, Phb2, Phldb1, Phpt1, Pitpnb, Pkp2, Pla2g5, Plpp3, Pmvk, Pnrc1, Polr2f, Polr2g,
Ppif, Ppp1cb, Ppp1r14c, Ppp1r3c, Prdx2, Prph, Psma2, Psma5, Psma6, Psmb3, Psmc1, Psme1, Psme2, Ptcd3, Purb, Pxmp4, Rab11a, Rack1, Raly, Rangrf, Rbis, Rbpms, Rd3l, Retreg1, RGD1561181,
RGD1564906, RGD1565157, Rpl10, Rpl12, Rpl21, Rpl32, Rpl39, Rpl6, Rps11, Rps17, Rps19, Rps20, Rps3a, Rps6, Rpsa, Rrad, Rsad2, Rtn2, Rxrg, S100a16, Samm50, Sar1b, Scp2, Sdcbp, Selenof,
Selenow, Sh3bgr, Slc25a3, Slc38a2, Slc4a1ap, Sln, Smim7, Smpd1, Snapin, Snrnp27, Sod1, Sox18, Sparc, Sparcl1, Spink8, Sptbn1, St3gal6, Stmn1, Strip1, Sub1, Synj2, Tagln2, Tbca, Tfrc, Tigar,
Timm10, Timm13, Timm21, Tle5, Tmcc2, Tmem14c, Tmem223, Tmem38a, Tmem50a, Tmem82, Tpd52l1, Tppp3, Tpt1, Trak1, Trappc2, Trappc2l, Trim35, Tsc22d4, Tspan12, Tspan3, Uqcc2, Uqcrc2, Uqcrh, Urod, Use1,
Usp14, Vdac3, Vim, Xpo7, Ybx1, Ywhah

Gene list: 2-Amino-4-Nitrophenol-625 mg/kg in CMC-Rat-Heart-3d
